Set: SYK druginhibition human GSE34176 sample 1933
Species: Homo sapiens
Database: Enrichr library Gene Perturbations from GEO
Study: GSE34176
Set type: genes differentially expressed after knockdown, knockout, mutation or overexpression of the named gene
Resource: http://www.ncbi.nlm.nih.gov/geo/

Up-regulated or higher (262):
AACS, ABAT, ABHD14A, ACAA1, ACSL5, ADA2, ADPRM, AICDA, AIM2, ALDH5A1, ANKRA2, ANKRD36B, ANKZF1, AP3M2, APOD, ASB13, ATG2A, ATM, BACH2, BANK1, BBX, BET1, BICD2, BIRC3, BLCAP,
BMP7, BRD3, BST2, BTK, CARMIL1, CASD1, CBR4, CCDC134, CCR7, CD27, CD37, CD52, CDK5RAP3, CDKN1B, CHMP7, CHST15, CNR1, COL9A3, COQ8A, CPTP, CSF2RB, CSNK1E, CSNK1G3, CSNK2A2, CSTPP1,
CTDSP2, CXCR4, CYB5R3, CYP1A1, CYTIP, DGKA, DGLUCY, DHX40, DIP2C, DNMBP, EIF2AK3, ENTPD4, EPS15, EXTL2, EZH1, FAM117A, FAM8A1, FHOD3, FIG4, FRAT1, FUCA1, GADD45A, GALNT7, GARRE1, GATD3,
GLB1, GLYR1, GMFG, GNG10, GOLGA8A, GOLGA8EP, GOLPH3L, GORASP1, GPX1, H2AC6, H2BC12, H2BC5, HBP1, HECA, HERC2, HERC2P2, HEY1, HK1, HLA-B, HLA-C, HMGN4, HPCAL1, HRK, HSD17B11, ID2,
ID2B, IFI16, IFITM3, IFT20, IFT57, IGKV1OR2-108, IGLV3-25, IGLV4-3, IL10RA, IL4R, INTS8, IRF8, ISG20, JAK1, JMJD1C, KANK2, KBTBD11, KCTD7, KDM5D, KHNYN, KIAA0040, KLHDC2, KLHL24, LAPTM4A, LDLRAD4,
LHPP, LMAN2L, LMBRD1, LOC155060, LOC651610, LOC728014, LOC728210, LOC729030, LONP2, LRCH3, LTB, LXN, MAD1L1, MANBA, MARCHF8, MARF1, MBNL2, MEIS2, MEX3C, MFHAS1, MIS18BP1, MMD, MME, MNT, MXI1,
MYBL1, MYL5, NARF, NBR1, NDUFB5, NOTCH2NLA, NT5C2, NUAK2, OAS1, OCEL1, P2RX5, P4HTM, PAPSS1, PARP4, PCMTD2, PEX11B, PFDN5, PFKM, PFN2, PHF21A, PHYH, PIK3IP1, PIM1, PIM2, PKIG,
PLA2G15, PNRC1, POU2AF1, PRKACB, PRKCB, PTPN18, PTPRE, PYCARD, PYHIN1, R3HDM2, RASAL1, RBL2, RCBTB1, REPIN1, RETREG3, REXO2, RGCC, RHBDF2, RIPOR1, RITA1, RNF103, RNF13, RNF44, RNFT2, RPL31P18,
RPS4Y1, RUBCNL, SATB1, SEC31B, SERINC1, SHFL, SLC1A1, SLC25A36, SLC2A5, SLC35E2B, SLC35E3, SLC6A16, SMAD1, SNHG32, SNX17, SOBP, SP110, ST3GAL5, STX3, STYXL1, SYBU, SYF2, SYK, SYNE3, SYT17,
TANK, TARBP1, TCL1A, TCL1B, TMEM134, TMEM230, TMEM50A, TMT1A, TNFSF8, TNS3, TOMM7, TPCN1, TRAF5, TRAPPC6A, TRIM22, TRIM8, TRMT1L, TSC1, TSC22D1, TSPAN13, TSPAN31, TUT7, TXNIP, UBE2H, UIMC1,
VOPP1, VPS8, WASF1, WDR19, XPC, YPEL5, ZDHHC11, ZFAND6, ZNF277, ZNF451, ZNF804A, ZNF91

Down-regulated or lower (338):
WBP11, GOLT1B, TACC1, ZBTB38, TUBB3, KIF14, NRAS, LOC387820, DUSP5, PRPF4, SMC2, TMEM135, DDX21, SPIN1, FADS2, DTYMK, ZNF318, IL21R, RAD54B, DHCR7, STIL, CBS, CDCA3, MELK, SLC43A3,
CD164, LRP8, S100A10, TARS1, BCLAF1, MDFIC, MRPL46, SLC16A6, LIG1, RGS2, TUBB2A, NRGN, UBIAD1, DCLRE1A, RPS6KB1, SCD, GSPT1, SLC2A4RG, UTP20, ZPR1, CDC20, PPRC1, HMGA1, ACTMAP, LMO2,
LONP1, KIF4A, LMNB1, TIPIN, EXOSC8, SACS, CEP55, PYCR1, RALA, TMEM41B, WARS1, GARS1, IER2, GINS4, DNAJC9, LMNB2, SREK1, TRAV20, POLR3E, CTNNAL1, DHCR24, MCM3, RRP7A, CD22, CDC6,
PLP2, XYLT1, ADO, SLC12A2, VCPKMT, FEN1, NCAPG, MYBL2, MSMO1, MKI67, POLE, INPP5F, CHI3L2, TUBB4B, STAG1, KLHL7, MIOS, GEMIN4, PRPF39, PRCC, LGALS1, SUV39H1, POLQ, NETO2, MCM7,
RCBTB2, VRK1, NCAPG2, DBF4, VIM, CENPS, CDCA8, GTSE1, DNTTIP2, GCNT1, AP1G1, YWHAE, LRRN3, MALT1, FOXM1, SQLE, CCDC86, PNOC, MICU1, ALG9, HSPA5, PLEK, TRABD, PCYT2, TRAC,
ATF1, FRRS1L, ACLY, ATAD2, MCM10, TNFRSF17, ARHGAP17, RRM1, TPX2, SPON2, TTC9, LCK, FOXN3, CUX2, CLEC2D, IFI30, TMEM97, CNN2, NSDHL, TPM4, FASN, CCNB1, ATF5, LYL1, FGD2,
EMP3, YWHAH, PRC1, SLC25A32, GMDS, TK1, IFNGR1, PSAT1, AARS1, HMGCR, CKS1B, GNL2, ITGA4, FERRY3, CYP51A1, NTAQ1, CHMP3, BRD9, NCAPH, DONSON, FCRL2, MUS81, E2F8, RRP15, LOC732402,
CA8, ITGAL, NAPG, SPC25, RFC5, SLC2A6, TRIB1, ACAT2, LCP1, BIRC5, PRKCD, PKMYT1, BCAT1, TEX30, GMNN, P4HB, RNASEH2A, POP1, NEU1, IDI1, PUS1, ZFP36, WDR1, INSIG1, PTENP1,
RBM15, PCK2, API5, MAT2A, ZWINT, PPIF, CLPB, KIF15, SPDL1, PDSS1, KIF11, NUP98, TUBB2B, SHMT2, SMIM14, LANCL2, TXLNA, SETMAR, NUDT21, PDIA6, CEBPG, XPOT, TBL1XR1, PGD, GABPB1,
NINJ2, ACSL3, KIF23, SERPINI1, CYB561D2, KIFC1, PMM2, HMGCS1, RASSF2, KMO, PRKRA, LIMA1, METTL2B, SRSF2, KIF18B, NUCB2, MRPS2, CBX5, PAK1IP1, FOXK2, CDK1, CD180, CHEK1, TMEM222, CRIP1,
TRIP13, CORO1C, ASRGL1, TMPO, SCYL2, DEPDC1, WEE1, FBXO5, RRM2, TOB1, MPDU1, NDC1, VEGFA, PEA15, SLC30A1, OPN3, HSD17B7P2, EXO1, PHACTR1, SFMBT1, HDAC9, LPIN1, SLC7A5, HSP90B1, ASNS,
RHOBTB2, PER2, TRIB3, SKA1, SLC35D1, MRTO4, PTPN6, ANP32E, MIR21, SLAMF1, UCHL5, GPR65, SRF, NTAN1, GGH, SYNGR2, DCLRE1B, LOC728866, SPCS3, PHTF2, FDPS, IRAG2, PTPN7, RPA3, DNAJB1,
ZYX, UBXN8, MCM4, ABT1, CENPN, SF3B4, SAR1B, CPSF6, EBP, POLA2, PDF, CREM, ASF1B, PDLIM1, PLK1, CCNE2, FANCI, SAMSN1, AMD1, MLEC, COQ2, NIPA2, MAPK13, GINS3, DUSP2,
SETX, C12orf43, CDC45, CPSF7, NUP160, CHSY1, CHORDC1, CYB5R4, KIF2C, PRIM1, SLC20A1, CCNA2, LY9
